CPC017 SKB 24H-vorinostat-10.0
Homo sapiens, Enrichr library LINCS L1000 Chem Pert

Set type: genes differentially expressed after treatment with a drug or compound
Resource: https://clue.io/

Up-regulated or higher (92):
INPP1 SLC26A1 CST6 DYSF BAP1 IL6ST DSG2 CALU GHR ATP6V0A2 HUNK ARL4C ACOX1 LIN7A CRISP1 AAK1 PSORS1C2 BCKDHB BBIP1 C2CD3 KRT31 PTPN21 TAF5 KLF3 IQGAP1
TMT1A AGFG1 PNP ACVR1B TAF4 GP9 COPS7B OPRM1 TM4SF1 VCAM1 APMAP MARS1 HLA-DRA MTMR8 PSG1 PRPSAP2 TMEM230 AHCYL2 TBC1D4 RIPOR1 ALG8 KRIT1 HDGFL3 CDC14B LAMB4
HAVCR1 DNTTIP2 LSM14A DCTN5 MELK MCUR1 MIF ATP5PF NOX4 AKAP1 CYP39A1 ACAT2 PRKX GOLGB1 PYY BHMT2 KCNQ1 MTERF3 CSTA EIF4B ZNF821 TFCP2 ENPP1 MTF2 EIF4EBP1
C6orf120 ACOT9 CBX1 RREB1 CEP104 CLCN7 PRAMEF11 GNL3L NOTCH1 ACSM1 TMEM97 TLE6 DTNA CCP110 PLPP3 ALDH3A2 GPD2

Down-regulated or lower (140):
CYP1A1, ASGR1, ERG28, H3C11, TESK1, AMACR, BHMT, NCKAP1, HAX1, BPHL, CEP135, IKBKB, BRCA2, CCHCR1, MOG, GNAT1, HEMK1, ASH1L, CACNB1, PSMC6, PCLAF, NUP133, ANKRD12, DNAJC6, HBB,
ATXN7L1, FOXG1, TCF3, ARL3, ISG20, EIF4G1, GAPDH, DACH1, SHB, COPS2, ADCY2, RUVBL1, NUP98, VCL, CTNNA1, COMT, CYP2A7P1, CALM1, PPP1R3A, CAD, CSNK2A1, CCDC93, ZNF79, PTGDR, ALOX5AP,
TCF12, ZNHIT2, BABAM2, ZNF783, TUBB6, CDC14A, JPT2, ATP5MG, PRR5, KNL1, NAV2, BICD2, AP3D1, ABHD2, ARHGAP25, ACVR1, BCR, CTSS, LINC01565, DYNC2LI1, CROCC, HHEX, SCCPDH, CD81, MYO1F,
DNAJC22, CNNM1, DHRS2, UBE2J1, CDC45, CLN3, SNHG20, COL8A1, HSD17B11, LSM5, DICER1, ARHGAP15, ASMT, IFNA16, PRRC2C, EIF3M, DENR, EIF4A1, TOP2A, ZSCAN12, ZPBP, IGFBP1, PPAN, NTRK2, DLC1,
ALX3, IFNA14, CCDC25, CEBPE, ADD3, BCAM, BRD4, UTP25, IKBKE, NOSIP, IGFBP2, P2RY13, ZNF787, CFLAR, IL21R, ASGR2, SLC13A4, CDHR1, ZYX, APOC4, BHLHE40, AKT3, CCDC81, CAND2, RFX5,
APRT, CDH6, ERLIN1, PKLR, ASAP3, ZNHIT6, ISL1, CPNE6, ZWILCH, ZNHIT3, FRMPD4, CEACAM5, IFT122, HLA-DMA, APEH
